Organism: Homo sapiens
Source: Enrichr library L1000 Kinase and GPCR Perturbations
Set type: genes differentially expressed after knockdown, knockout, mutation or overexpression of the named gene
Resource: https://clue.io/

Up-regulated or higher (300):
ABCC9 ABCD2 ADAMTS9 AKIP1 ALDH3B2 AMPD1 ANKRD10 ANKRD36 AOAH APOB ARHGEF38 ARL2BP ARSL ATF7 ATP1B2 ATP2B3 AZGP1P1 C1orf35 CACNA1F CACNA2D1 CACTIN CAMKK2 CASP10 CCDC15 CCNA1
CCNB1 CCNK CCT6A CD101 CD74 CDK10 CEBPG CEP295 CES1 CHIA CHRNA6 CHST8 CKLF CLEC16A CLN3 CNOT4 COL4A4 COL8A1 COQ8B CPSF1 CRACDL CRISP1 CROCC CST8 CWC25
CYP2B6 DCAF17 DCHS2 DDHD2 DDO DIAPH2-AS1 DLG3 DPF3 DRD4 DSCC1 DYRK1A EGR1 ELOA2 EPB41L5 ERC1 ETV3 EXTL3 EYA3 FAM224A FAM3A FARS2 FAXDC2 FBXL15 FBXL18 FBXW10B
FGFBP1 FN3K FRY GABBR1 GABRD GABRG2 GATA1 GATA2 GLI2 GNL3L GPR27 GRIP1 GTPBP1 H4C4 HAAO HCAR3 HCRT HDGF HFE HLA-F-AS1 HMGCR HNF4A HNF4G HNRNPUL1 HRH4
HSPB1 HYOU1 ICOSLG IDI1 IFNA16 IFT54 IL18R1 IL19 IL1RAPL2 INPP5D IPO7 IQSEC3 ISG20L2 ITGB6 ITIH5 KCNA4 KCNC3 KCNH6 KDELR1 KHDRBS1 KRT19P2 KRTAP2-4 KRTAP4-7 L2HGDH LCOR
LGI2 LILRA1 LINC00588 LINC01565 LMTK1 LOC100131298 LOC100134713 LOC400084 LOC644450 LRPPRC LRRC37BP1 LUZP4 LZTS1 MAGOH2P MAP7D3 MAPK9 MARS1 MC3R MEAF6 MED18 MORF4L1 MTAP MTMR8 MTNR1A MUC4
MUTYH MVD MYCNOS NCKIPSD NCOR2 NDE1 NF1 NME8 NPHP1 NPIPB3 NPY6RP NRAS NRF1 NRL OGA OGG1 OIP5 OR10C1 OR12D2 ORC3 OTULINL OXT P2RY10 P2RY4 PABPN1
PAK5 PANK3 PASK PCDH11X PCDHA2 PDC PDGFB PDZK1IP1 PIK3R3 PKDREJ PLA2G2F PLA2G3 PLA2R1 PLEK PLSCR4 PMCH PMCHL1 PNN POLR2B POU3F4 POU6F2 PPP1R7 PRCC PRDM2 PROC
PRPF3 PRRC2B PSMB9 PTTG2 PURG QTRT1 RAB9BP1 RAD21L1 RAD51 RALGAPA1 RARRES2 RARS2 RASL10A RBMS2 RFC1 RNF40 ROGDI RPL5 RPL7 RPRM RPS14 RPS6KA6 RRAS RREB1 RXRA
SAMD4A SAP130 SATB1 SCAPER SCN8A SEMA4G SETBP1 SGCB SHMT2 SLC13A1 SLC15A1 SLC1A7 SLC25A22 SLC25A30 SLC25A31 SLC30A5 SLC35E1 SLC5A12 SLTM SMAD5-AS1 SMC1A SMCP SNRNP35 SNX3 SQLE
SSX7 ST20 STK10 STX2 SULT1C2 SYNE2 SYT5 TAAR3P TACR3 TAF5L TAS2R4 TCF4 TEX13A TFDP3 TLN1 TLR3 TMEM204 TMEM94 TNFSF18 TNNI3K TPR TPSG1 TRIM3 TRMT2B TSPAN9
TTC22 TUBA1B TULP1 TUT4 UBIAD1 UBXN8 USP2 VEZT VPS11 VPS45 VWF WDR45B WNT3 WRNIP1 WWC2 ZFR ZIC1 ZNF142 ZNF157 ZNF16 ZNF471 ZNF480 ZNF611 ZNF780B ZNF81

Down-regulated or lower (300):
AANAT, ABHD18, ABHD6, ABHD8, ABTB2, ACADS, ACOT11, ACP2, AFF3, AGO3, AHNAK, AKAP3, AKAP4, APC2, ASRGL1, ATG2B, ATP5F1C, ATP5MC1, BAG2, BAZ2B, BBOF1, BCHE, BEST1, BMP8A, BMPR1A,
BORCS6, C11ORF48, C11orf58, C13ORF41, C9ORF38, CACNA1B, CACNB1, CAD, CAMKMT, CAPN11, CC2D1A, CCND1, CCT8L2, CDC20, CDK19, CDK20, CDKL5, CDR2, CEMIP2, CIAO2B, CINP, CLCN2, CNDP2, CNNM1, COPB2,
COX7A2, CRYBB1, CRYGD, CUTC, CYBRD1, CYP2C19, CYP39A1, CYTH1, DBNDD1, DCAF7, DCLK2, DDB1, DDX43, DDX52, DIAPH1, DNAAF8, DNAJB12, DNAJB14, DOT1L, DPYSL4, DUSP6, DYM, DYNC2H1, EDAR, EEF1A1,
EIPR1, ELF1, EPB41L1, ERI3, ESR1, ESRRB, FAIM2, FAM182B, FAM186A, FAN1, FANCC, FBXO24, FBXW11, FCN2, FHL2, FMNL1, FSCN3, FSHB, FTCD, FZD9, GABPB1, GCC2, GDF5, GFRA3, GHSR,
GLB1, GOT1, GPR132, GPR137, GRIK4, GRK1, GRM7, GSTCD, GTF3C3, GUK1, H1-6, H6PD, HABP4, HADHA, HAT1, HDDC2, HESX1, HNRNPK, HPCAL1, HPS1, HSPA1L, HUS1, IER3, IGHA1, INTS14,
INTS6, INTS7, KCNJ10, KCTD5, KDM1A, KIF25-AS1, KIFBP, KRT31, KRT36, KRT84, LAMA1, LAMTOR2, LCN1, LDB3, LDHC, LEF1, LIG4, LIMK1, LIMK2, LMOD1, LOC79999, LPCAT4, MAP2K1, MARCHF8, MEAK7,
MIOS, MKRN3, MMP19, MPL, MRPL49, MRPS14, MRPS31, MSX2, MTA2, MTCH2, MTMR4, MTMR9, MYH15, MYO7B, NAGLU, NCR1, NDUFV1, NMT1, NPAP1, NPPA, NRG1, NUBP2, NUP88, OBSCN, ONECUT1,
OPRL1, OR1G1, OR3A2, PAFAH1B3, PARM1, PCCA, PCDHA5, PEX7, PFKFB4, PGAM1, PHACTR4, PHKA1, PIGC, PIGV, PKNOX1, PKNOX2, PLK1, PLOD2, PLXNB3, PNMA2, POP1, POU6F1, PPP1R3D, PPP3CA, PRDM16,
PRKCD, PROZ, PSEN1, PSMC1, PSMD1, PSPN, PTK6, PTPN22, PTPN6, RALGDS, RALGPS1, RANBP10, RBFA, RDH8, REL, RELA, RER1, RFPL2, RGS13, RNF13, RNF14, RNF170, RPL13A, RPL23A, RPL3,
RPL32, RPL3L, RPL41, RPS4X, RWDD2A, RXFP3, SAGE1, SAMD14, SCAMP3, SCNN1D, SEPHS1, SETMAR, SIGLEC9, SIRT4, SIRT5, SKP1, SLC17A2, SLC22A1, SLC34A2, SLC35F6, SLC52A1, SLC5A5, SLIT1, SMYD3, SOCS3,
SPACA1, SRY, SSBP1, ST8SIA3, STAG1, STMN3, STX1A, SUPT20H, SYNJ2, TACC1, TCEAL2, TDRD12, TEX10, THAP3, THNSL1, TK2, TLN2, TMEM115, TMEM238L, TRAK2, TRAM2, TRGV5, TRPC1, TRPC4AP, TSG101,
TSSK1B, TTF1, TTI2, TTLL1, TWF1, TXNRD2, UBC, UCP3, UNC93A, UPF3A, UTP11, UTP25, WDCP, WDR11, WIPI2, XKR8, YIPF2, YPEL1, ZC3H4, ZC4H2, ZKSCAN1, ZMYND10, ZNF3, ZNF484, ZNF510

Gene set: VN1R4 knockdown 96h HCC515
